Organism: Mus musculus
Source: Enrichr library RNAseq Automatic GEO Signatures Mouse
Set type: genes differentially expressed between conditions of a GEO RNA-seq study

Up-regulated or higher (250):
Cdkn1a, Abce1, Usp24, Elk3, Gnl2, Ereg, Mdn1, Eif4b, Pdp1, Atp13a3, Rnf149, Ap1s1, Rras2, Tax1bp3, Ptpn9, Pakap, Arhgap31, Cnbp, Arhgef40, Pgs1, Ank, Rbpj, Slc5a3, Rps6ka3, Crk,
Naa15, Nol8, Lamc1, Areg, Wsb2, Mak16, Bcl10, Slc7a1, Niban2, Timm8a1, Aen, Dock5, Cd151, Cpsf4, Zfp365, Lmna, Ppp1r2, H13, Gtpbp4, Prkx, Timm10, Zfp655, Slc35e4, Hspa9, Zeb2,
Larp1, Rab11fip4, Purb, Socs5, Atp10a, Rin1, Wdr26, Capn2, Ddx21, Csnk1a1, Esf1, Tnfrsf1a, Hbegf, Ripor2, Abl2, Sbno2, Fam133b, Lrrc8a, Cd300lb, Snu13, Syncrip, Gspt1, Srfbp1, Naa25, Mical2,
Ehd4, Slc30a4, Ppp1r18, Prrc2c, Prkca, Pim3, Rsl1d1, Dpy19l3, Ankrd50, Nop2, Ywhaz, Imp4, Ptpn12, Rpl12, Rrp12, Polr1f, Nr3c1, Pgm1, Cemip, E2f4, Utp15, Wwtr1, Mylk2, Larp4, Wdr77,
Usp31, Ipo7, Urb1, Soat1, Abhd17c, Dusp6, Ahnak, Hnrnpf, Heatr1, Snhg16, Dclk1, Anxa5, Septin9, Mtmr10, Sv2c, Haus8, Eif1a, Tgfbr2, Nras, Snx9, Ptp4a1, Plcl1, Tsc22d1, Eif4e, Kctd10,
Anxa1, Sacs, Pappa, Trabd2b, Ppargc1b, Btg1, Slc3a2, Sys1, Tspan5, Eif4a1, Wdr1, Epha2, Chd1, Sdc4, Gpc1, Hdac4, Nifk, Ifi204, Nucleolin, Pdcl3, 2410002F23Rik, Myof, Slc39a6, Ecel1, Camk2d,
Mapk6, Fam107b, Eif3j1, Ccdc81, Spred1, Ipo5, S100a3, Afg2a, Grwd1, S100a10, Tasor2, Noc3l, Etf1, Irs2, Wdr43, Pde2a, Piezo1, Bmp2k, Rassf1, Camk1d, Epb41l2, Osmr, Ankrd28, Plaur, Bltp3b,
Pcp4l1, Mbnl2, Stat3, Eif4g1, Cbfb, Ccdc86, Elk4, Frmd6, Igsf9b, Gadd45b, Chst2, Igsf11, Dst, Acsl4, Trmt10c, Tnc, Cd44, Gnl3, Hmga1, Sdc1, Taf4b, Utp18, Trmt61a, Plec, Ubash3b,
Rcl1, Phc2, Ank1, Tsr1, Tm9sf3, Ywhag, Prss23, Nip7, Dock10, Utp4, Nop58, Myc, Nars1, ADSS, Inf2, Etv5, Tnfrsf12a, Taf1d, Eif3j2, Polr1b, Jag1, Vim, Eif2s1, Mthfd1l, Rai14,
Qtrt2, Plpbp, Ppan, Cflar, Ldlr, Cldn12, Nptx1, Nmt2, Nolc1, Rmp64, Hdac7, Sdad1, Sdcbp, St6galnac4, Slc20a1, Rtn4, Runx1, Tbc1d1, Jak2, Nol10, Amd1, Hmga2, Fbxo28, Slc60a1, Serpine1

Down-regulated or lower (250):
1700003E16Rik 2510009E07Rik Abcd1 Abtb1 AC149090.1 Acox3 Adamts15 Adcy9 Agl Ago1 Ahdc1 AI464131 Ajm1 Alas1 Aldh4a1 Amigo1 Ampd3 Ano3 Apbb1 Aplnr Apol9b Arhgap19 Arhgef18 Armcx1 Armcx2
Armcx6 Arrdc4 Arvcf Aspm Atp13a2 Bbx BC022960 Bmp2 Bod1l C77370 Castor2 Cc2d2a Ccdc181 Ccng2 Cdk2ap2 Cdon Cep131 Cep70 Cep97 Cercam Chek2 Chst12 Ckap2 Ckap2l Cnst
Cntn3 Cntn4 Cntnap5c Cog6 Cpped1 Cul9 Dbp Def8 Depdc5 Dhrs3 Dip2a Dnm3 Dpf3 Dpysl3 Dse Dyrk1b Efnb1 Eif2ak3 Enc1 Hlf Epha4 Eya4 Fam131a Fancc Fancg
Fbxl20 Fbxo16 Fhip1a Fig4 Flrt3 Fndc10 Fras1 Frmd4b Fsd1 FUT10 Gas1 Gbf1 Gfra3 Gm16204 Gm16205 Gm20605 Gm6055 Gnaz Gpr173 Gprasp2 Grb14 Gtf3c1 H1f0 Has2 Haus4
Hcn4 Heatr5b Helz Hsd17b11 Hspa2 Ift140 Ift172 Ikbkg Ing4 Inpp5j Ints6l Ivd Kat6b Kcnj2 Kctd8 Khnyn Kif3c Kif5a Klhdc10 Klhdc8b Klhl8 Lgalsl Lima1 Lmo3 Lmod3
Lpar1 Lrba Lrch1 Lrp4 Lrrn2 Lysmd1 Lzts3 Map2 Ebf3 Mb21d2 Mboat2 Mccc2 Mcf2l Med24 Megf8 Mid1ip1 Mns1 Mutyh Nacad Nap1l3 Ndrg3 Nhlrc4 Nipal3 Nod1 Npr3
Nrg1 Numa1 Nup93 Ocrl Or4f4b Or4g7 Or4k41 Or4k42 Parp12 Pclo Pcyt1b Pdk2 Pdxk Peg3 Per3 Pgap1 Phldb1 Pias1 Pias3 Pid1 Pik3r3 Pkdcc Plcb1 Plekha7 Plekhg1
Pnma8b Pnpla6 Ppp1r26 Prkcz Prkdc Prrt2 Prrt3 Psd2 Ptch1 Pwwp3b Pxmp4 Pxylp1 Pygb Rab3a Rab3il1 Rabep2 Radil Rapgefl1 Rasgrp1 Rbl2 Rgs12 Rgs17 Rilpl2 Rnf167 Rtl6
Samd10 Scml2 Scn8a Scn9a Sema6a Sema6b Sema6c Sesn1 Sh3rf2 Sirt4 Slc2a8 Slc41a3 Slc7a4 Smarca2 Snx14 Sorbs3 Spc25 Sspn St3gal5 St6gal1 Stat1 Stxbp5l Sybu Szt2 Tacc2
Tef Tet1 Tmem131l Tmem161a Tmem175 Tnip1 Tnrc6c Tspan15 Ttc21b Ttc28 Ttc5 Txnip Uba7 Usf3 Ust Vash2 Vmac Wdr7 Zbtb16 Zer1 Zfp41 Zfp467 Zfp521 Zfp687 Zmym3

Gene set: Mediated Orexin Hypothalamic Line GSE99690 1
Study: GSE99690
